# Docetaxel (Trihydrate)_SW 1271

Organism: Homo sapiens
Source: Harmonizome dataset Tahoe Therapeutics Tahoe 100M Perturbation Atlas
Set type: drug perturbation
Association: gene-drug perturbation associations by differential expression of gene following drug perturbation
Measurement: gene expression by RNA-seq

Docetaxel (Trihydrate) perturbation in SW 1271 cell line (Tahoe Therapeutics)

Increased expression (100):
- EEF2 (eukaryotic translation elongation factor 2)
- IGFBP3 (insulin like growth factor binding protein 3)
- HSPA5 (heat shock protein family A (Hsp70) member 5)
- CALM2 (calmodulin 2)
- HNRNPH1 (heterogeneous nuclear ribonucleoprotein H1)
- HSP90AB1 (heat shock protein 90 alpha family class B member 1)
- HILPDA (hypoxia inducible lipid droplet associated)
- SREK1 (splicing regulatory glutamic acid and lysine rich protein 1)
- RPL37A (ribosomal protein L37a)
- NPM1 (nucleophosmin 1)
- TUBA1B (tubulin alpha 1b)
- RPLP2 (ribosomal protein lateral stalk subunit P2)
- RPS27A (ribosomal protein S27a)
- HNRNPM (heterogeneous nuclear ribonucleoprotein M)
- LRBA (LPS responsive beige-like anchor protein)
- RPS6 (ribosomal protein S6)
- DDX46 (DEAD-box helicase 46)
- AKAP9 (A-kinase anchoring protein 9)
- KIAA1328 (KIAA1328)
- RPL14 (ribosomal protein L14)
- RPS17 (ribosomal protein S17)
- CSNK1A1 (casein kinase 1 alpha 1)
- TUBB (tubulin beta class I)
- RPL17-C18orf32 (RPL17-C18orf32 readthrough)
- XRCC5 (X-ray repair cross complementing 5)
- UBB (ubiquitin B)
- SMG1 (SMG1 nonsense mediated mRNA decay associated PI3K related kinase)
- QSER1 (glutamine and serine rich 1)
- RAP1B (RAP1B, member of RAS oncogene family)
- RPS3 (ribosomal protein S3)
- ERC1 (ELKS/RAB6-interacting/CAST family member 1)
- CMSS1 (cms1 ribosomal small subunit homolog)
- RPL23 (ribosomal protein L23)
- TUBB4B (tubulin beta 4B class IVb)
- PSMD2 (proteasome 26S subunit ubiquitin receptor, non-ATPase 2)
- ANP32B (acidic nuclear phosphoprotein 32 family member B)
- CALR (calreticulin)
- PSMD12 (proteasome 26S subunit, non-ATPase 12)
- WDR43 (WD repeat domain 43)
- MIER1 (MIER1 transcriptional regulator)
- ITPRID2 (ITPR interacting domain containing 2)
- THOC2 (THO complex subunit 2)
- FAF1 (Fas associated factor 1)
- DDX6 (DEAD-box helicase 6)
- RPL35 (ribosomal protein L35)
- RAB18 (RAB18, member RAS oncogene family)
- SFPQ (splicing factor proline and glutamine rich)
- DHX15 (DEAH-box helicase 15)
- SET (SET nuclear proto-oncogene)
- RPL21 (ribosomal protein L21)
- BRWD3 (bromodomain and WD repeat domain containing 3)
- PDCD5 (programmed cell death 5)
- PTTG1 (PTTG1 regulator of sister chromatid separation, securin)
- MNAT1 (MNAT1 component of CDK activating kinase)
- UBC (ubiquitin C)
- LYRM4 (LYR motif containing 4)
- NSA2 (NSA2 ribosome biogenesis factor)
- H2AZ1 (H2A.Z variant histone 1)
- TMSB4X (thymosin beta 4 X-linked)
- SRRM2 (serine/arginine repetitive matrix 2)
- HDGFL3 (HDGF like 3)
- ZCCHC7 (zinc finger CCHC-type containing 7)
- PAPOLA (poly(A) polymerase alpha)
- KIAA0586 (KIAA0586)
- PA2G4 (proliferation-associated 2G4)
- FANCI (FA complementation group I)
- CEP192 (centrosomal protein 192)
- EIF2S2 (eukaryotic translation initiation factor 2 subunit beta)
- EIF3A (eukaryotic translation initiation factor 3 subunit A)
- TFCP2 (transcription factor CP2)
- VPS72 (vacuolar protein sorting 72 homolog)
- CEP250 (centrosomal protein 250)
- DDX18 (DEAD-box helicase 18)
- CTNNB1 (catenin beta 1)
- AATF (apoptosis antagonizing transcription factor)
- ARHGAP11A (Rho GTPase activating protein 11A)
- RPL37 (ribosomal protein L37)
- TUBA1C (tubulin alpha 1c)
- PSMA4 (proteasome 20S subunit alpha 4)
- TRIM4 (tripartite motif containing 4)
- KIF16B (kinesin family member 16B)
- TSPYL2 (TSPY like 2)
- C6orf62 (chromosome 6 open reading frame 62)
- MAP1B (microtubule associated protein 1B)
- PSMD14 (proteasome 26S subunit, non-ATPase 14)
- ZFYVE16 (zinc finger FYVE-type containing 16)
- HMGB1 (high mobility group box 1)
- CNOT6 (CCR4-NOT transcription complex subunit 6)
- FSD1L (fibronectin type III and SPRY domain containing 1 like)
- TOP1 (DNA topoisomerase I)
- HP1BP3 (heterochromatin protein 1 binding protein 3)
- MAPRE1 (microtubule associated protein RP/EB family member 1)
- UBE2E1 (ubiquitin conjugating enzyme E2 E1)
- PCBP2 (poly(rC) binding protein 2)
- DYM (dymeclin)
- SQSTM1 (sequestosome 1)
- AGFG1 (ArfGAP with FG repeats 1)
- PRPF8 (pre-mRNA processing factor 8)
- CCT5 (chaperonin containing TCP1 subunit 5)
- AHNAK (AHNAK nucleoprotein)

Decreased expression (100):
- GAPDH (glyceraldehyde-3-phosphate dehydrogenase)
- FNDC3B (fibronectin type III domain containing 3B)
- LDHA (lactate dehydrogenase A)
- SMYD3 (SET and MYND domain containing 3)
- MT2A (metallothionein 2A)
- TAF1D (TATA-box binding protein associated factor, RNA polymerase I subunit D)
- UACA (uveal autoantigen with coiled-coil domains and ankyrin repeats)
- CD44 (CD44 molecule (IN blood group))
- ERO1A (endoplasmic reticulum oxidoreductase 1 alpha)
- YBX3 (Y-box binding protein 3)
- LOC112694756 (uncharaterized LOC112694756)
- CRIM1 (cysteine rich transmembrane BMP regulator 1)
- SNX14 (sorting nexin 14)
- NEDD4 (NEDD4 E3 ubiquitin protein ligase)
- PALM2AKAP2 (PALM2 and AKAP2 fusion)
- RPLP1 (ribosomal protein lateral stalk subunit P1)
- POTEF (POTE ankyrin domain family member F)
- NCEH1 (neutral cholesterol ester hydrolase 1)
- ERC2 (ELKS/RAB6-interacting/CAST family member 2)
- SMAD3 (SMAD family member 3)
- DEK (DEK proto-oncogene)
- TMSB10 (thymosin beta 10)
- PLOD2 (procollagen-lysine,2-oxoglutarate 5-dioxygenase 2)
- ERRFI1 (ERBB receptor feedback inhibitor 1)
- AGAP1 (ArfGAP with GTPase domain, ankyrin repeat and PH domain 1)
- NFE2L2 (NFE2 like bZIP transcription factor 2)
- ATM (ATM serine/threonine kinase)
- ANKRD28 (ankyrin repeat domain 28)
- ABL2 (ABL proto-oncogene 2, non-receptor tyrosine kinase)
- ELL2 (elongation factor for RNA polymerase II 2)
- FBXL17 (F-box and leucine rich repeat protein 17)
- ZC3HAV1 (zinc finger CCCH-type containing, antiviral 1)
- PHLDB2 (pleckstrin homology like domain family B member 2)
- DST (dystonin)
- ANLN (anillin, actin binding protein)
- DSCAM (DS cell adhesion molecule)
- CALM1 (calmodulin 1)
- PPFIBP1 (PPFIB scaffold protein 1)
- RBM39 (RNA binding motif protein 39)
- KTN1 (kinectin 1)
- ANXA2 (annexin A2)
- ATXN1 (ataxin 1)
- HIVEP2 (HIVEP zinc finger 2)
- RTN4 (reticulon 4)
- SPAG9 (sperm associated antigen 9)
- FBXO11 (F-box protein 11)
- CBFA2T2 (CBFA2/RUNX1 partner transcriptional co-repressor 2)
- ETS1 (ETS proto-oncogene 1, transcription factor)
- TAOK1 (TAO kinase 1)
- NF1 (neurofibromin 1)
- GNAS (GNAS complex locus)
- UGCG (UDP-glucose ceramide glucosyltransferase)
- RDX (radixin)
- PNRC1 (proline rich nuclear receptor coactivator 1)
- HSP90AA1 (heat shock protein 90 alpha family class A member 1)
- ANKIB1 (ankyrin repeat and IBR domain containing 1)
- ANGPTL4 (angiopoietin like 4)
- PITPNC1 (phosphatidylinositol transfer protein cytoplasmic 1)
- VCL (vinculin)
- NALCN (sodium leak channel, non-selective)
- ANO6 (anoctamin 6)
- ABTB2 (ankyrin repeat and BTB domain containing 2)
- UBQLN1 (ubiquilin 1)
- SMURF2 (SMAD specific E3 ubiquitin protein ligase 2)
- SLC2A3 (solute carrier family 2 member 3)
- GOLGA4 (golgin A4)
- GBE1 (1,4-alpha-glucan branching enzyme 1)
- AKAP10 (A-kinase anchoring protein 10)
- ASXL1 (ASXL transcriptional regulator 1)
- WAC (WW domain containing adaptor with coiled-coil)
- CENPF (centromere protein F)
- PHF20 (PHD finger protein 20)
- ZFAND3 (zinc finger AN1-type containing 3)
- CHD1 (chromodomain helicase DNA binding protein 1)
- RIGI (RNA sensor RIG-I)
- AKAP13 (A-kinase anchoring protein 13)
- TOP2A (DNA topoisomerase II alpha)
- DDX5 (DEAD-box helicase 5)
- MACF1 (microtubule actin crosslinking factor 1)
- ASAP2 (ArfGAP with SH3 domain, ankyrin repeat and PH domain 2)
- OGA (O-GlcNAcase)
- SASH1 (SAM and SH3 domain containing 1)
- BIRC6 (baculoviral IAP repeat containing 6)
- MSN (moesin)
- RICTOR (RPTOR independent companion of MTOR complex 2)
- EPAS1 (endothelial PAS domain protein 1)
- ANXA1 (annexin A1)
- SETD5 (SET domain containing 5)
- ITGA2 (integrin subunit alpha 2)
- NLK (nemo like kinase)
- SEMA4B (semaphorin 4B)
- PTGES2 (prostaglandin E synthase 2)
- TENT2 (terminal nucleotidyltransferase 2)
- SDC4 (syndecan 4)
- DNER (delta/notch like EGF repeat containing)
- CLINT1 (clathrin interactor 1)
- RBPJ (recombination signal binding protein for immunoglobulin kappa J region)
- RORA (RAR related orphan receptor A)
- FRYL (FRY like transcription coactivator)
- USP34 (ubiquitin specific peptidase 34)
